Organism: Homo sapiens
Source: Harmonizome dataset Carcinogenome Chemical Perturbation Carcinogenicity Signatures
Set type: small molecule perturbation
Association: gene-small molecule perturbation associations by differential expression of gene following small molecule perturbation
Measurement: gene expression by L1000 assay

Increased expression (29):
ADRB2 MLLT11 NOTCH1 MAMLD1 CARMIL1 HERC6 MAPKAPK5 MSRA IKBKE INPP4B ATP11B HSPA1A NOSIP ABHD6 E2F2 PLS1 LCN2 NVL FPGS PMM2 NUDT9 SAA2 DNMT3A CCNH PSMB10
ACTN2 ZKSCAN3 GYG2 TGFBR2

Decreased expression (16):
- CCNB2 (cyclin B2)
- TARBP1 (tRNA guanosine 2 -O-methyltransferase TARBP1)
- LDHD (lactate dehydrogenase D)
- MAP7 (microtubule associated protein 7)
- HSD17B11 (hydroxysteroid 17-beta dehydrogenase 11)
- DNAJA3 (DnaJ heat shock protein family (Hsp40) member A3)
- PRPF4 (pre-mRNA splicing tri-snRNP complex factor PRPF4)
- SNX11 (sorting nexin 11)
- FBXL12 (F-box and leucine rich repeat protein 12)
- DDIT4 (DNA damage inducible transcript 4)
- SSBP2 (single stranded DNA binding protein 2)
- WASHC4 (WASH complex subunit 4)
- MAPK13 (mitogen-activated protein kinase 13)
- TM9SF3 (transmembrane 9 superfamily member 3)
- FAT1 (FAT atypical cadherin 1)
- PCNA (proliferating cell nuclear antigen)

Set: CRCGN012_HEPG2_24H:O23
1-amino-2,4-dibromoanthraquinone 1.56 um perturbation at 24 h in HEPG2 (Carcinogenome)
